# olaparib_NCI-H23

Organism: Homo sapiens
Source: Harmonizome dataset Tahoe Therapeutics Tahoe 100M Perturbation Atlas
Set type: drug perturbation
Association: gene-drug perturbation associations by differential expression of gene following drug perturbation
Measurement: gene expression by RNA-seq

olaparib perturbation in NCI-H23 cell line (Tahoe Therapeutics)

Increased expression (100):
GRAMD1B, IFI6, YBX3, STAT1, RPS3, TXNRD1, RPL37A, SLC2A3, PDE10A, EIF2AK2, IGF1R, RPS12, RPL26, EEF1A1, RPL37, PDE4D, PARP14, TPT1, HLA-B, RAD51B, PCLO, BASP1, RPL11, IFIH1, ETV6,
ZBTB20, SLC38A2, OSMR, SEMA3C, ANKRD36, RPL9, PHF3, STAT3, RNF145, RPL36A, YAP1, RPL31, WSB1, DDX17, RPS10, RPL7A, RIMS2, RPLP2, EIF4B, RPL38, SENP6, RPS27A, PLSCR1, DENND5B, SPIDR,
RPL19, RPS23, BMP5, OGA, ATP1B3, PDE4B, HIVEP2, RNF213, RIGI, NR4A1, PALS1, LATS2, CAVIN1, PHF21A, ARHGAP5, NCOA7, FTL, MKI67, RBM39, BICRAL, WDR70, ID3, RPS29, SEMA4B, NRDC,
OAS3, CRIM1, SRSF5, ANKRD36B, ZNF638, RPS8, RPS2, RIMKLB, NR4A2, FOXP1, BCAS3, HNRNPU, EXOC6B, IMMP2L, ANKRD36C, PUM2, NR4A3, RPS17, DDX39B, BCAR3, STAT2, SRP14, CUL1, XRN1, RPS27

Decreased expression (100):
GAPDH, HSPA5, AKAP12, HSP90B1, EGR1, ERO1A, HSP90AB1, VIM, PABPC1, POTEF, TFPI2, RAB7A, HSPD1, ACTG1, ZCCHC7, LRPPRC, PRKDC, MORF4L2, KCNMA1, COPA, LMAN1, PDIA3, ACTR2, CANX, EXT1,
P4HB, PHLDA1, HSP90AA1, PFN1, ARIH1, ASH1L, MCL1, KTN1, NF1, CAPZA1, ZFAND3, CCT4, SLC4A7, MTHFD1L, RTN4, HMGA2, TUBA1B, WASF2, PDIA6, PTMA, KDM2A, GFPT1, ARPC2, RPLP0, SBNO1,
CSDE1, IARS1, KPNB1, STC1, HMGA1, MKLN1, AGAP1, ACTN1, SPAG9, SCFD1, TAGLN2, STRN3, UBC, SHANK2, COPB1, MTHFD2, ARF4, TMBIM6, RSF1, EEF2, AFF3, SHC1, MACF1, POLR2A, CDCP1,
SRPK1, MAP1LC3B, COPB2, TPI1, SPDYA, TWF1, CCT2, PCBP2, AP2B1, U2SURP, ARMH4, TAOK1, SRGAP1, NABP1, VMP1, SND1, PKM, SBF2, TMOD3, AFTPH, DNAJC3, ATP8B1, RNASE1, RHOA, EREG
